Organism: Homo sapiens
Source: Harmonizome dataset CMAP Signatures of Differentially Expressed Genes for Small Molecules
Set type: small molecule perturbation
Association: gene-small molecule associations by differential expression of gene following small molecule perturbation
Measurement: gene expression by microarray

Increased expression (99):
- AAGAB (alpha and gamma adaptin binding protein)
- ABCA3 (ATP binding cassette subfamily A member 3)
- ADCK2 (aarF domain containing kinase 2)
- AKR1C1 (aldo-keto reductase family 1 member C1)
- ALDH4A1 (aldehyde dehydrogenase 4 family member A1)
- ANKRD12 (ankyrin repeat domain 12)
- APH1B (aph-1B gamma-secretase subunit)
- APLP2 (amyloid beta precursor like protein 2)
- ARHGDIA (Rho GDP dissociation inhibitor alpha)
- ARID3A (AT-rich interaction domain 3A)
- BCAS3 (BCAS3 microtubule associated cell migration factor)
- C1orf35 (chromosome 1 open reading frame 35)
- C1QL1 (complement C1q like 1)
- C8A (complement C8 alpha chain)
- CACNB3 (calcium voltage-gated channel auxiliary subunit beta 3)
- CASP2 (caspase 2)
- CD58 (CD58 molecule)
- CEP112 (centrosomal protein 112)
- CEP162 (centrosomal protein 162)
- CHMP6 (charged multivesicular body protein 6)
- CIDEC (cell death inducing DFFA like effector c)
- CLSPN (claspin)
- CNTNAP2 (contactin associated protein 2)
- CTSK (cathepsin K)
- DSCAM (DS cell adhesion molecule)
- EFEMP1 (EGF-like fibulin extracellular matrix protein 1)
- EFNA1 (ephrin A1)
- EN2 (engrailed homeobox 2)
- ENTPD1 (ectonucleoside triphosphate diphosphohydrolase 1)
- EPM2A (EPM2A glucan phosphatase, laforin)
- FKBP1B (FKBP prolyl isomerase 1B)
- FKBP5 (FKBP prolyl isomerase 5)
- FLOT2 (flotillin 2)
- FZR1 (fizzy and cell division cycle 20 related 1)
- GGA2 (golgi associated, gamma adaptin ear containing, ARF binding protein 2)
- HLX (H2.0 like homeobox)
- HNF1B (HNF1 homeobox B)
- HOMER2 (homer scaffold protein 2)
- HS2ST1 (heparan sulfate 2-O-sulfotransferase 1)
- IGSF3 (immunoglobulin superfamily member 3)
- KCNJ8 (potassium inwardly rectifying channel subfamily J member 8)
- KIF1A (kinesin family member 1A)
- KLF2 (KLF transcription factor 2)
- KRIT1 (KRIT1 ankyrin repeat containing)
- KRT34 (keratin 34)
- LIMS2 (LIM zinc finger domain containing 2)
- LRRFIP1 (LRR binding FLII interacting protein 1)
- LYL1 (LYL1 basic helix-loop-helix family member)
- MAPK7 (mitogen-activated protein kinase 7)
- MAST4 (microtubule associated serine/threonine kinase family member 4)
- MPPE1 (metallophosphoesterase 1)
- MTA1 (metastasis associated 1)
- MTMR12 (myotubularin related protein 12)
- MTMR7 (myotubularin related protein 7)
- NCKIPSD (NCK interacting protein with SH3 domain)
- NF2 (NF2, moesin-ezrin-radixin like (MERLIN) tumor suppressor)
- NLRX1 (NLR family member X1)
- NOL10 (nucleolar protein 10)
- NPR3 (natriuretic peptide receptor 3)
- OGA (O-GlcNAcase)
- PDE4DIP (phosphodiesterase 4D interacting protein)
- PHLDB1 (pleckstrin homology like domain family B member 1)
- PLCB1 (phospholipase C beta 1)
- PRICKLE3 (prickle planar cell polarity protein 3)
- PRRC2A (proline rich coiled-coil 2A)
- PRSS16 (serine protease 16)
- PTPRN2 (protein tyrosine phosphatase receptor type N2)
- RAB2A (RAB2A, member RAS oncogene family)
- RABEP1 (rabaptin, RAB GTPase binding effector protein 1)
- RANBP3 (RAN binding protein 3)
- RDH11 (retinol dehydrogenase 11)
- RIN1 (Ras and Rab interactor 1)
- RNF125 (ring finger protein 125)
- RNFT2 (ring finger protein, transmembrane 2)
- SBF1 (SET binding factor 1)
- SEMA3F (semaphorin 3F)
- SGSM2 (small G protein signaling modulator 2)
- SH3BP2 (SH3 domain binding protein 2)
- SMURF1 (SMAD specific E3 ubiquitin protein ligase 1)
- SSBP3 (single stranded DNA binding protein 3)
- SSH3 (slingshot protein phosphatase 3)
- ST20 (suppressor of tumorigenicity 20)
- STAG3 (STAG3 cohesin complex component)
- STAG3L4 (STAG3 cohesin complex component like 4 (pseudogene))
- SULT1A1 (sulfotransferase family 1A member 1)
- SUPT7L (SPT7 like, STAGA complex subunit gamma)
- TBC1D22A (TBC1 domain family member 22A)
- TBC1D4 (TBC1 domain family member 4)
- TMEM131L (transmembrane 131 like)
- TRAPPC14 (trafficking protein particle complex subunit 14)
- TTC12 (tetratricopeptide repeat domain 12)
- USP19 (ubiquitin specific peptidase 19)
- WDR37 (WD repeat domain 37)
- WIPF1 (WAS/WASL interacting protein family member 1)
- ZKSCAN3 (zinc finger with KRAB and SCAN domains 3)
- ZNF10 (zinc finger protein 10)
- ZNF350 (zinc finger protein 350)
- ZNF510 (zinc finger protein 510)
- ZNF839 (zinc finger protein 839)

Decreased expression (98):
ACTN4, ACTR3B, ADGRF1, AGO3, AP1G2, BAK1, BCL11B, BCL2L13, BCL9, BFAR, BIK, BIRC3, CALCOCO1, CHPF, CHST2, CTSV, CYP27A1, DCLRE1A, DEF6, DIP2A, DPH2, DTX4, EDC3, EDEM1, EGLN2,
EVPL, FADS2, FGD6, FOXD1, FPGS, GBF1, GMIP, GRWD1, H1-3, HSD17B14, HYAL3, KIRREL1, KPTN, KRT4, KRT6A, LYPLA2P1, MAN2B2, MCTP1, MECR, METTL25B, MTG1, MTNAP1, NABP2, NALF1, NME3,
NOC2L, NSD1, NXPE3, OPA3, OSTM1, PBLD, PHKG2, PLD2, POLH, POLM, POMT1, POU2F1, PPP3R1, PRR3, PTPN14, PYCARD, RAP1GAP2, RHOB, RNF19A, S100A14, SCML2, SETD1B, SIPA1, SLC25A40, SLC4A1AP,
SLC50A1, SLC9A1, SOX12, SREK1IP1, STEEP1, STK16, STX1A, SUN2, THOC6, TICAM1, TMEM268, TOR4A, TPST2, TRIM21, TUBA3D, UBXN6, UNKL, ZNF107, ZNF112, ZNF212, ZNF770, ZNF787, ZXDC

Gene set: yohimbine-7130
